RNF144A
Homo sapiens, Harmonizome dataset CM4AI KOLF21J CRISPRi Gene Perturbation Atlas

ring finger protein 144A. The protein encoded by this protein contains a RING finger, a motif known to be involved in protein-DNA and protein-protein interactions. The mouse counterpart of this protein has been shown to interact with Ube2l3/UbcM4, which is an ubiquitin-conjugating enzyme involved in embryonic development. [provided by RefSeq, Jul 2008] (NCBI Entrez Gene Database, 9781)

Set type: gene perturbation
Association: gene-gene perturbation associations by differential expression of gene A following perturbation of gene B
Measurement: gene expression by RNA-seq

Increased expression (241):
RGS8, DLX3, HES7, SPMAP2L, STX11, USH1G, RGPD4, ANKS4B, ERVFRD-1, GPR85, OR10K2, SLC22A13, ADGRG1, RGS11, JAML, ALOX15, CPHXL, CD163, TMEM132C, FGF7, SLC25A31, ERVW-1, CCDC83, ZP3, GJB3,
WT1, AZGP1, AKR1C2, MGAM2, MYBPC3, TCHH, RIMBP2, DPEP2, PDIA2, PCDHB8, GFRA4, LRG1, ASB10, C21orf140, ASGR2, TINAG, OR5A1, OIT3, SLC22A7, STEAP4, CYP4A22, SLC10A6, CPLX3, CLEC14A, PTGS2,
FAM221B, BIRC3, CYP4F12, UBA7, CDC73, S100A1, WNT8B, HBZ, TAS2R10, TPH2, TXNDC2, SLC22A11, OTOR, PAN3, TTR, HSPA6, C10orf53, OR51M1, NDP, ASIC3, COX8C, TCERG1L, PROP1, CIMIP7, FAM240A,
H3C3, CCDC187, CCN6, DIPK1A, NECTIN4, SEPTIN14, ST6GALNAC2, FGFBP2, PGA3, DEFB1, RAET1E, CD6, LY86, PDE6C, NYAP2, DNAJC5B, AKR7L, SCG2, IRF5, NXPE4, SAA2, C1QL2, APOBEC1, MIA, PDE1B,
CYP3A4, UROC1, CBLN3, SCN10A, NANOS2, ZC2HC1B, KLHL41, TBPL2, IFITM5, FCN1, ALOXE3, PRSS55, CD177, DMBT1, LIMS3, ACKR2, HLA-DQA1, SLC4A1, TPPP2, MORC1, USP17L4, NT5DC4, EVPLL, PCDHGA3, SCML4,
CYP1A1, OR1M1, CLRN1, TRADD, FATE1, HSD17B13, NIPAL4, POF1B, CST7, TCEA3, HAMP, KCNK3, DRD5, PRF1, POTEF, MMP1, GOLGA8J, MYADML2, FER, ANKRD1, ROS1, TEX36, KCNA7, TEX35, FAIM2,
ANXA8, MMP10, OR51I2, CEACAM21, CD3D, AREG, MRGPRX3, NKX6-2, LRRC74B, CYP2W1, SLC25A34, NPAS4, B4GALNT2, GPR68, CTRB1, CTF1, ACBD4, PIK3CB, SCARB2, TRAPPC9, TRIM56, H4C3, NDUFB2, DISP2, OAT,
CFAP107, GDPD2, CEP57L1, MGA, SLC26A11, NBPF19, MED14, RSRC2, GPATCH2, PSMD12, NUDT12, C11orf87, CCDC148, FAM222B, ASIC2, NHS, YJU2B, EXOC4, HHATL, USP24, NOL8, TNFRSF11A, LMNB2, GALNT2, TFR2,
RELL2, CALCR, IRX3, KLK8, ZNF682, GNG4, MAP2K1, DAAM1, FHAD1, CNTNAP5, GEMIN8, NUMB, PHF11, TIGD7, TTI2, MTG1, HNRNPF, CD83, GNB3, ZSCAN9, N4BP1, MYRF, DLG2, ATXN3, ANAPC2,
LARGE1, HYDIN, CCDC136, HEATR5B, FBL, THNSL2, PAQR8, MROH1, PCCA, PORCN, RPS6KL1, NPFFR2, SLC27A3, RER1, SNRNP48, TMEM221

Decreased expression (103):
- MST1 (macrophage stimulating 1)
- TINCR (TINCR ubiquitin domain containing)
- PMAIP1 (phorbol-12-myristate-13-acetate-induced protein 1)
- ASB2 (ankyrin repeat and SOCS box containing 2)
- KMT5A (lysine methyltransferase 5A)
- CCDC178 (coiled-coil domain containing 178)
- EXOSC4 (exosome component 4)
- ERLIN1 (ER lipid raft associated 1)
- IFI16 (interferon gamma inducible protein 16)
- SEH1L (SEH1 like nucleoporin)
- NUP98 (nucleoporin 98 and 96 precursor)
- SERF1A (small EDRK-rich factor 1A)
- TFDP2 (transcription factor Dp-2)
- TCHP (trichoplein keratin filament binding)
- TCOF1 (treacle ribosome biogenesis factor 1)
- H2BC4 (H2B clustered histone 4)
- PTGR3 (prostaglandin reductase 3)
- RFLNB (refilin B)
- PIK3R6 (phosphoinositide-3-kinase regulatory subunit 6)
- NXPH3 (neurexophilin 3)
- MYL3 (myosin light chain 3)
- MUC20 (mucin 20, cell surface associated)
- CLDN16 (claudin 16)
- UGT2A1 (UDP glucuronosyltransferase family 2 member A1 complex locus)
- LY6S (lymphocyte antigen 6 family member S)
- CAPN9 (calpain 9)
- CXCL1 (C-X-C motif chemokine ligand 1)
- PCDHB11 (protocadherin beta 11)
- ADAD2 (adenosine deaminase domain containing 2)
- PRB2 (proline rich protein BstNI subfamily 2)
- TBX22 (T-box transcription factor 22)
- MAGEA4 (MAGE family member A4)
- CD96 (CD96 molecule)
- POU3F2 (POU class 3 homeobox 2)
- CERKL (CERK like autophagy regulator)
- CAMK2A (calcium/calmodulin dependent protein kinase II alpha)
- LYL1 (LYL1 basic helix-loop-helix family member)
- ERVV-2 (endogenous retrovirus group V member 2, envelope)
- KLK6 (kallikrein related peptidase 6)
- ABHD1 (abhydrolase domain containing 1)
- PLA2G5 (phospholipase A2 group V)
- UBXN10 (UBX domain protein 10)
- ABCA10 (ATP binding cassette subfamily A member 10)
- CHST9 (carbohydrate sulfotransferase 9)
- S100A14 (S100 calcium binding protein A14)
- IL17REL (interleukin 17 receptor E like)
- ACP4 (acid phosphatase 4)
- ABO (ABO, alpha 1-3-N-acetylgalactosaminyltransferase and alpha 1-3-galactosyltransferase)
- PKIA (cAMP-dependent protein kinase inhibitor alpha)
- RAC2 (Rac family small GTPase 2)
- LANCL2 (LanC like glutathione S-transferase 2)
- AURKAIP1 (aurora kinase A interacting protein 1)
- ABHD6 (abhydrolase domain containing 6, acylglycerol lipase)
- GIPC2 (GIPC PDZ domain containing family member 2)
- TFAM (transcription factor A, mitochondrial)
- MED7 (mediator complex subunit 7)
- PDSS1 (decaprenyl diphosphate synthase subunit 1)
- GCLM (glutamate-cysteine ligase modifier subunit)
- PRPS2 (phosphoribosyl pyrophosphate synthetase 2)
- PIK3CA (phosphatidylinositol-4,5-bisphosphate 3-kinase catalytic subunit alpha)
- ARHGDIA (Rho GDP dissociation inhibitor alpha)
- LAG3 (lymphocyte activating 3)
- COMMD6 (COMM domain containing 6)
- ANTXR2 (ANTXR cell adhesion molecule 2)
- FST (follistatin)
- HDDC2 (HD domain containing 2)
- RFXANK (regulatory factor X associated ankyrin containing protein)
- ZNF669 (zinc finger protein 669)
- GPR161 (G protein-coupled receptor 161)
- RAD50 (RAD50 double strand break repair protein)
- PALS2 (protein associated with LIN7 2, MAGUK p55 family member)
- TOMM40 (translocase of outer mitochondrial membrane 40)
- OXCT2 (3-oxoacid CoA-transferase 2)
- SNPH (syntaphilin)
- NDUFA3 (NADH:ubiquinone oxidoreductase subunit A3)
- KLHL42 (kelch like family member 42)
- MAGEL2 (MAGE family member L2)
- MED26 (mediator complex subunit 26)
- ESS2 (ess-2 spliceosome associated protein)
- SRPK1 (SRSF protein kinase 1)
- THUMPD2 (THUMP domain 2 tRNA and snRNA guanosine methyltransferase)
- SOX5 (SRY-box transcription factor 5)
- PPWD1 (peptidylprolyl isomerase domain and WD repeat containing 1)
- SARDH (sarcosine dehydrogenase)
- ZDHHC11 (zDHHC palmitoyltransferase 11)
- NOL11 (nucleolar protein 11)
- ZNF524 (zinc finger protein 524)
- RNF24 (ring finger protein 24)
- RNF144A (ring finger protein 144A)
- EML2 (EMAP like 2)
- GPSM1 (G protein signaling modulator 1)
- CNRIP1 (cannabinoid receptor interacting protein 1)
- PSMB10 (proteasome 20S subunit beta 10)
- MEI4 (meiotic double-stranded break formation protein 4)
- GSPT2 (G1 to S phase transition 2)
- MYC (MYC proto-oncogene, bHLH transcription factor)
- F2R (coagulation factor II thrombin receptor)
- RPS4X (ribosomal protein S4 X-linked)
- H2BC5 (H2B clustered histone 5)
- OSCAR (osteoclast associated Ig-like receptor)
- ZNF302 (zinc finger protein 302)
- DRG2 (developmentally regulated GTP binding protein 2)
- SLC25A18 (solute carrier family 25 member 18)
